Organism: Homo sapiens
Source: Harmonizome dataset Carcinogenome Chemical Perturbation Carcinogenicity Signatures
Set type: small molecule perturbation
Association: gene-small molecule perturbation associations by differential expression of gene following small molecule perturbation
Measurement: gene expression by L1000 assay

Increased expression (28):
HERC6, MAP7, CBR3, P4HTM, RELB, NUDT9, CHMP6, CLPX, NOL3, GPER1, MCM3, TBC1D31, NFATC4, PON3, DDX60, CASP10, NFATC3, DIPK1A, OAS3, RIGI, MRPS2, EZH2, POLG2, SATB1, TBKBP1,
IFI6, IFI44, JADE2

Decreased expression (31):
- LDHD (lactate dehydrogenase D)
- CDKN1B (cyclin dependent kinase inhibitor 1B)
- PRPF4 (pre-mRNA splicing tri-snRNP complex factor PRPF4)
- TCTN1 (tectonic family member 1)
- TLR4 (toll like receptor 4)
- TM9SF3 (transmembrane 9 superfamily member 3)
- LOC124907782 (dual specificity protein phosphatase 22)
- SLC25A13 (solute carrier family 25 member 13)
- ADI1 (acireductone dioxygenase 1)
- CNDP2 (carnosine dipeptidase 2)
- GNAS (GNAS complex locus)
- PCNA (proliferating cell nuclear antigen)
- FIS1 (fission, mitochondrial 1)
- BIRC2 (baculoviral IAP repeat containing 2)
- IDH1 (isocitrate dehydrogenase (NADP(+)) 1)
- RFC2 (replication factor C subunit 2)
- CCNB2 (cyclin B2)
- TLCD3A (TLC domain containing 3A)
- PLEKHJ1 (pleckstrin homology domain containing J1)
- EGF (epidermal growth factor)
- MAP4K4 (mitogen-activated protein kinase kinase kinase kinase 4)
- RPS4Y1 (ribosomal protein S4 Y-linked 1)
- KIAA0232 (KIAA0232)
- CETN2 (centrin 2)
- DCK (deoxycytidine kinase)
- ILK (integrin linked kinase)
- LYRM1 (LYR motif containing 1)
- WASHC4 (WASH complex subunit 4)
- NRIP1 (nuclear receptor interacting protein 1)
- SNX11 (sorting nexin 11)
- ID2 (inhibitor of DNA binding 2)

Gene list: CRCGN009_HEPG2_24H:E02
norethindrone 10.28 um perturbation at 24 h in HEPG2 (Carcinogenome)
